Organism: Mus musculus
Source: Enrichr library RNAseq Automatic GEO Signatures Mouse
Set type: genes differentially expressed between conditions of a GEO RNA-seq study

Up-regulated or higher (250):
Abca5 Abtb3 Ackr1 Ackr2 Ackr3 Adam33 Adamtsl4 Adcy2 Adgrg6 Adh7 Adora2b Adora3 Ahnak2 Aif1l Akap19 Akr1c18 Aldh1l2 Alx3 Amy1 Ano3 Anpep Anxa3 Arhgap19 Arhgap42 Arsa
Arsi B2m B3galnt1 Bmp7 Bmp8a C4b Ca8 Cadm3 Cant1 Capn5 Casp1 Cblb Ccdc80 Ccl8 Ccser1 Cd248 Cdh9 Ces2g Cldn19 Clip4 Cma1 Cmklr2 Col1a1 Col1a2 Col3a1
Coro2b Cpa3 Cpne2 Creb3l3 Creb5 Ctsb Ctsk Cxcl10 Dact2 Dennd2c Dkk2 Dmrt2 Dnm1 Dpp4 Draxin Edn1 Efhd1 Efs Emilin2 Emx2 En1 Engase Epha3 Esr1 Evi2a
Fam167a Fap Fbxo17 Fhdc1 Fndc1 Fst Fyn Gabra2 Galm Galnt16 Gap43 Gga2 Glce Gm4841 Gnpnat1 Gns Gramd2b Gsc H2-D1 H2-K1 H2-M11 H2-Q10 H2-Q4 Hapln4 Hdac4
Hdac7 Hdc Hmga1 Hoxc10 Hpse Hs3st3b1 Hsf2 Hspa12b Ifi27l2a Igfbp5 Igsf1 Igsf21 Il1r2 Il1rap Il1rl2 Il4ra Ints3 Irf4 Irx2 Irx3 Irx5 Islr2 Itga2b Itgb3 Kcnk5
Krt36 Lamc2 Larp6 Lgmn Lhx8 Limch1 Lmx1a Lmx1b Loxl1 Lrrn4cl Ly6a Ly6c1 Mab21l1 Mafb Mal Ebf3 Mcf2l Mcpt4 Metrnl Mfap3l Mitf Mlana Mmp14 Mmp2 Mmp27
Mmp3 Mpz Mrc2 Mrgprb1 Mrgpre Msx1 Mtcl1 Mup10 Naaa Nat8f3 Necab3 Nmt2 Nox4 Npr1 Nqo2 Ntrk2 Opcml P4ha1 P4ha2 Pcdh10 Pcdh20 Pcolce2 Pde7b Pde8a Pdia5
Pi16 Pigz Plac8 Plpp5 Ppp2r2b Prdm6 Prdx6 Mbp Prkg2 Prrx1 Psmb8 Pycr1 Rab38 Radil Ramp2 Retsat Rorb Rsrc1 Samhd1 Scpep1 Sema3b Sema3c Sema3e Serpinf1 Serpinh1
Sfrp2 Sfrp4 Sgo2b Sgpp1 Shox2 Slc22a4 Gda Slc2a13 Slc38a10 Slc38a4 Slc39a11 Slc41a2 Slc4a4 Slc9a9 Sp140 Sptbn5 Srpx St3gal1 St3gal2 Stk32b Stk38 Stxbp5 Stxbp6 Syk Tbx15
Tbx5 Tek Thbs2 Thy1 Tle2 Tmeff1 Tmeff2 Tmem106a Tmem158 Tmem26 TMEM28 Tnfrsf26 Tpbgl Tpsb2 Triobp Tsku Tspan5 Ttc39c Twist1 Usp18 Wdr81 Wnt10b Wnt2 Ypel4 Zfhx4

Down-regulated or lower (250):
Abat, Abcc8, Abcg5, Ackr4, Actbl2, Actn3, Adgrb2, Adgrg1, Ahcy, Akr1c13, Alpl, Alx1, Amph, Ano9, Anxa9, Apln, Arhgap15, Arhgap8, Arhgef5, Arx, Atp2b4, AU021092, Baiap2l1, Bambi, Bcl2,
Bend5, Bhlhe22, Bmpr1b, Boc, Bok, Hpca, Cacnb3, Cadm1, Cadps, Capn6, Cavin2, Ccbe1, Ccn2, Ccrl2, Cd151, Cd82, Cdc42ep1, Cdh3, Cdk8, Cfh, Cftr, Cgn, Chrm3, Clu, Col4a6,
Col6a5, Col8a2, Cp, Crem, Csdc2, Cux1, Cxadr, Cyp27a1, D630003M21Rik, Dapk2, Ddo, Ddr1, Dennd2b, Deptor, Dlg3, Dmrtc1a, Dock5, Dok7, Dpf1, Dusp6, Egflam, Egln3, Eml2, Emp2, Enpp1,
Enpp6, Epb41l5, Eya2, Ezr, F11r, Fam110a, Fam161a, Fam180a, Fam20c, Fgf1, Fhl2, Fmo1, Fmod, Fndc5, Foxc1, Fxyd5, Gabra4, Gal3st2, Garnl3, Gas1, Gata6, Gdpd2, Ggta1, Gm21013, GM28048,
Gnao1, Gpm6a, Gpr39, Gprc5a, Gsta3, Gstm5, Hmgcs2, Hoxa5, Hoxa7, Hp, Hs6st1, Igsf3, Il22ra1, Il27ra, Itga3, Jam2, Kcnd3, Kcng4, Kcnip3, Kcnk2, Krt19, Krt7, L3mbtl4, Ldhb, Lfng,
Lratd2, Lrrn4, Lrp2, Lrrn1, Lrrn2, Ltbp2, Ltbp4, Ly6g6e, Mamld1, Mapkapk3, Meis1, Meis2, Mgp, Mmd, Mmd2, Mras, Mroh2a, Msln, Mtss1, Myl7, Myo5b, Myrf, Ncf2, Ncs1, Nectin2,
Nherf1, Nhsl3, Niban2, Nkain4, Nr5a1, Nrp2, Nrxn2, Ntrk1, Ogfrl1, P2ry1, Pakap, Pald1, Parvb, Pawr, Penk, Perp, Pkhd1l1, Plk2, Plxna4, Prickle1, Psat1, Ptchd3, Ptger4, Ptk7, Ptprk,
Rab11fip1, Ralgps2, Rbpms, Reep1, Rnf150, Rorc, Rspo1, Rtl4, Rxfp2, Sack1a, Sema3f, Serpinb6b, Sertm2, Sfrp1, Sp5, Sh3rf1, Sh3tc1, Shisa4, Shroom3, Slc38a1, Slc43a2, Slc44a2, Slit2, Slpi, Smtnl2,
Sorl1, Sox6, Sox9, Spata13, Sphk1, Stk17b, Stk26, Susd2, Susd3, Sync, Syne1, Tbx3, Tcf21, Tcf23, Tenm3, Tfcp2l1, Tgm2, Thsd4, Tm4sf1, Tmem108, Tmem114, Tmem204, Tmem255a, Tmtc2, Tnfrsf12a,
Tns3, Trabd2b, Trf, Trps1, Tspan9, Ttc12, Ttyh1, Ubxn10, Ucp2, Ugt1a6a, Ugt1a7c, Upk1b, Upk3b, Vegfc, Vmn1r-ps128, Vps37b, Vwa1, Wipf3, Wnk4, Wnt2b, Wt1, Zbtb7c, Zfp185, Zfp365, Zfp385b

Gene list: Transcriptomic Nr4A1 Adipose Progenitors GSE118879 1
Study: GSE118879
